Organism: Homo sapiens
Source: Enrichr library RummaGEO DrugPerturbations 2025
Set type: genes differentially expressed after treatment with a drug or compound
Resource: https://rummageo.com/

Up-regulated or higher (1058):
THY1, PRDX4, SHISA5, GRSF1, CD164, CIAPIN1, UBA3, TMEM43, ACSM4, CHIC1, BCHE, AXL, COPS7B, PUS7, MRPS2, PCDHA2, GATA2, TMEM184B, TCF20, ENTR1, INTS11, ITPR1, ZNF75A, HSP90AB1, COL6A6,
YDJC, NOMO1, MRPL15, TYSND1, PPIB, NRP1, SLC16A1, PDGFRL, SLC10A4, ST20-MTHFS, KAT14, PHYHIPL, CPNE7, PRRC1, NANS, CLPB, ARMCX3, ACE, KCNQ5, ATP5PO, SINHCAF, VPS37A, P2RY6, PNKD, ZDHHC8,
ABCF3, GRIK5, REXO2, FABP6, MTPAP, PLXND1, MRPL44, AFF1, PSPC1, MRPS27, EBF1, SCO2, SNX5, VPS26B, TMEM178B, TMEM63C, ASIC2, OPRL1, OSBPL3, CKMT1A, FBH1, PI4K2B, CERT1, PTPRU, ATP10D,
METAP2, TRIM55, COPB2, TOM1, ZHX3, ZNG1A, IMPDH1, PRR5, RHOB, UBA5, NOMO2, CBX6, PES1, MC1R, SLC48A1, COQ3, BPNT1, ACOD1, ALDH2, MAP7, CHRFAM7A, RBM4, TAPBPL, PPEF1, NOLC1,
ATF4, FGFR1, SNU13, AHCYL1, PCDHB8, PRTFDC1, PWWP2B, COMT, ZNF560, SERPINA2, TMED3, ALDH1L2, SYN2, TOMM70, RAPGEF5, ACVR1B, MARS2, MTREX, SLC16A7, TLCD3B, POLR3E, PDGFB, TSPAN7, NDUFS7, DNM1L,
ADGRG5, PIP5K1C, ATP6V1H, RUNDC3B, ZNF716, PLCB2, GP5, TTC3, SERINC1, CFAP73, PDE4A, SARS1, KDM4B, GALK2, HAPSTR1, NKX6-1, SFXN4, CARNMT1, ATP6V0E1, MAN1A2, WNT6, EEF2K, NPTN, SVOP, PEX26,
CCDC134, THRA, TOMM22, TMEM33, ITGA8, ATP1B3, GADD45B, TNFRSF21, ATF6, ADAMTS17, H2AJ, PA2G4, FXYD6-FXYD2, NCOA4, NLE1, TRPC4AP, PODXL2, QDPR, GHDC, NUDT11, NCOA7, ADGRG2, EIF2B5, SIGMAR1, DPP8,
SLC6A15, TSPO, HOXC8, NAP1L2, EEF1A2, MAPRE3, CCDC33, NDUFA9, CLNS1A, CERCAM, STC1, CD163L1, ATP5F1C, C21orf91, MGAT4C, ECSIT, MMP14, FKBP15, DOLK, TH, TSLIG3A, PPTC7, GNS, ATP11C, MED24,
GLI2, SPATA7, IL13RA2, SREBF2, MICU3, TGFB1, UQCRC2, NDUFA10, CKMT1B, NR2F2, ENPP4, PCDHB16, SLC6A6, PLA2G6, COTL1, CCND1, TSC22D1, PLAT, MRPS30, INF2, ADAP1, DNAJA2, COX4I1, ARHGAP26, DUSP4,
NOP9, TDRD1, SACK1G, PPP1R16B, NECAP1, SMDT1, TCIRG1, RGS3, NPR1, PCDHB13, LRP5, NME2, GDPD1, ITPK1, DNAAF2, SRPK1, UVRAG, PCDHA10, HTATIP2, PRKCA, MAML2, PISD, MGAT5B, SLC2A3, HAGH,
FAM107B, KAT2A, PCNX4, KCNH8, PCDHA1, LRP3, FTCDNL1, ATIC, MOGAT2, MCF2L2, FES, CHCHD6, DGKD, MARK3, GRID1, TIGD7, GPHN, RHBDD1, MRPL45, ABCB11, APOBEC3B, APRT, CCNH, SPCS3, APOBEC3C,
ARL4D, SLC18B1, SLC2A6, DEPTOR, TMEM120A, TRIM56, RIOX2, ASB12, MRPS35, RELN, TIMM13, GMPPA, TRIB2, PQBP1, DHX29, ATP2C1, TAOK2, IVD, NPTXR, FITM2, PTGES2, ATP5F1B, ATP5PB, INPP5J, TSPAN15,
STAT3, CD55, SLC25A39, CBY1, USP15, JMY, THAP4, ATP2B4, PSMD5, EEF1AKMT4, SSTR1, CKB, ITGA11, SNX17, BID, RNF13, ADAM9, CAMKK2, TMEM205, HAGHL, ADISSP, TRUB1, POLR3A, XPO5, C6orf120,
ACTR10, TSC22D3, BAHCC1, DPF3, HS6ST3, NUMB, LMF1, SRGAP1, ARIH1, PTPN1, GYS1, NANOGP8, GTF3C3, SPPL2A, TPSB2, CGREF1, AARSD1, ZNF274, L3MBTL2, TMEM132E, CREG1, SHANK1, NDUFS1, MRAP2, PPIP5K1,
PHKB, CRYBB2, TIMM9, SLPI, IGSF9B, NDUFAF4, PCDHGA1, ATF7IP, CTNNA2, SYBU, NMNAT2, SMIM10, GNL3L, TOB2, CERS3, ARL6, PDCD5, ARMC6, PDHA1, SDF4, KBTBD6, KCNF1, CRMP1, ATP6V0A1, PTN,
CDC14A, NFASC, ZDHHC24, AIFM1, GALNT14, LIX1, ATP6V1G1, TIAM1, ICAM2, ATG9A, FKBP5, RPS6KL1, LRSAM1, SHF, PARP12, USP20, S100A4, GLCE, TBC1D25, MINAR1, RGS16, TARBP2, PYCR3, ALG1, PREPL,
CARMIL2, RANBP17, FAM43B, HM13, EIF3J, PLPPR2, PCDHB15, LDB2, STK25, WDR12, DYNC1I1, SLC10A7, PRMT5, ZNF556, POLGARF, SEZ6L2, L1CAM, SCG5, MFF, SCG2, PDP2, SYCP2L, EPB41L3, WARS2, CCDC32,
ANXA6, OPRD1, SLC33A1, ZNF676, ELOVL4, GDF11, TMEM123, PKMYT1, ABCA3, VPS25, MAP4K5, GATD3, JAM3, CASP3, BCL6B, NOB1, RPS19BP1, CORO2B, PKIA, TAF1D, RALGDS, ISG15, PCK2, PRPF38B, ADGRB3,
UNC79, WDR18, AP2M1, CFL2, OGT, PTGER2, SGCZ, SLC25A43, FYN, CPLX2, FKBP3, SCPEP1, RABEPK, TMOD2, RORA, BCL2L13, QTRT1, CLIP4, DDRGK1, TBC1D4, AKAP12, FHAD1, ITM2B, EVL, PIP4K2A,
P3H4, COL6A5, TPCN1, CNBP, ANO4, ST6GALNAC4, TOMM34, SH2B3, KDELR2, SIDT2, ZNF728, LGALS3BP, RXYLT1, NLN, RSU1, BRWD3, ATP6V1A, GABARAPL1, WIZ, SIRT2, AKR1B10, SCFD2, MAVS, RRAGD, TMEM145,
ADCY9, ZC3H7B, CDIPT, SPATC1, ETFB, DPYS, ADGRE5, UTRN, ATRAID, ARHGAP18, MTO1, GUCY1A1, UQCRB, SLC35G2, MRPL48, GLIS2, RSL1D1, GSTT2B, POLR2F, ADSL, HADHA, GIGYF2, ZDHHC2, RAB21, TRAPPC6B,
SEMA3E, TAB1, SEPTIN14, APP, ORAI1, FJX1, PRUNE2, TRIM59, IFNGR1, LZTR1, MID1IP1, ANAPC7, KCNK3, MRPL50, SEC22B, EMC7, IFIT5, RNASEL, MON2, DCAF6, DESI2, AHCY, QSOX2, PLBD2, ACAP2,
TXNRD2, XAB2, TRIM8, PLPP7, GNAO1, DDX19A, ABCE1, MAD2L1BP, SRCIN1, RASL10B, TPD52L2, NALF2, SNRPN, SCARB1, DENND3, SLC39A10, DDX28, ATCAY, UNC5A, MSL3B, KIAA0930, EHD2, ZNF512B, PABPC1, SYNGR1,
IKZF5, MCAT, ABCA7, TMT1A, RNF44, NCS1, GRPEL1, RIDA, KLHL8, LMO4, OLFM3, AASDHPPT, SHROOM4, EML6, SNX12, PWP1, SRPRB, OXR1, ADCY7, NIPSNAP1, BOP1, ARMCX1, RB1CC1, TRIM14, ASPNAT,
DOC2A, LGMN, ATP5F1D, CSNK1E, SLC25A37, VPS33A, CNTN1, MLH3, FZD5, EMC2, DNAJC5, DUSP28, STXBP5, SHC3, DDX24, PEX5, CLPX, BOD1, MYT1L, PPFIBP1, JUP, DCBLD1, CYSLTR2, TMEM200A, ITPA,
ALDH4A1, POLR3H, BGN, RFLNA, NCOA3, HEG1, RIN2, CCDC6, ITGA9, DCAF4, PALMD, HINFP, PI4K2A, SLC6A19, GALC, PROCR, KRTAP11-1, GPSM1, SIL1, CLU, GAN, MPST, CABP1, GPM6B, WDR77,
CTSC, RETREG3, SYN1, ZNF208, CDKN2A, NBDY, KCNH4, COX5A, AOX1, KIF21A, SSR4, NAGA, SAMSN1, TEF, PCDHA11, TSPAN3, FAM13A, NRP2, SYT1, ADCK1, KIFC3, BIVM, GHITM, UBAC2, CYB5R3,
TERF2IP, GPR158, GPCPD1, NPRL2, ZNF883, EDIL3, ESF1, ARC, RBX1, GRAMD4, IL2RB, IFFO1, OLFM1, ZNF454, RPUSD2, GREB1, XPNPEP3, VEZT, TRIM67, NDUFA6, STC2, COPZ1, TNPO2, DDX1, SLC68A1,
EFNB1, PCDH1, LRFN2, MLST8, ZBTB33, HERPUD1, GABRG2, ETFA, ASPHD1, HIGD1C, NRROS, RBM19, TRAP1, MRPL4, MAPK14, RENBP, TAC4, PDE1C, SKIC8, TSC22D4, IFI16, STAM, MIURF, TPSG1, AK1,
KATNB1, GTF3A, APBA1, COPG1, NEU4, MTSS1, SGSM1, ANAPC5, REXO1, CD320, CCDC22, RMDN3, DHX36, STK17B, POLRMT, MOK, GFOD1, SCN3B, NFAM1, RPS2, LY6E, FKTN, PYDC1, CRELD1, ATP5MC1,
CD248, LRPPRC, SEPTIN2, LYSMD2, JAZF1, MXRA7, G6PC3, KDM2A, DDC, NRIP1, NBAS, DDX17, CCDC88C, LAMP2, FKBP10, PCMT1, CNTNAP1, SVIL, HCN1, BZW2, TUSC3, HDDC2, TMEM176B, OAS3, SLC25A21,
TMOD1, TXNDC16, THOC2, DLC1, ACP5, AQP6, IDH3G, ACKR4, SH3TC1, APMAP, FABP5, NOP14, TM2D3, SMYD3, PWWP2A, TTLL11, CYGB, SCRT1, PMPCA, PI4KA, JOSD1, ANXA2, PTPRN, HAND1, SCGB1D1,
ARFGAP3, MAPKAPK5, BCCIP, ARHGEF9, FAHD1, MIDEAS, SPPL2B, MAX, RTL10, SCG3, ENO2, BASP1, RAB7A, GTF2F2, ADAT2, B3GALNT1, C1orf232, PDE2A, RLIG1, TRMU, CD44, CD177, RPAP1, NSMAF, RAB10,
BAHD1, CLN3, CHPF, TMEM204, PUS1, MOAP1, LSG1, ARRDC3, CXXC4, TMEM192, UNC13A, ZNF770, SYP, IPCEF1, IRX6, DPY19L2, UAP1L1, MPZ, SELENOT, SDHA, CLK4, S100A6, PRDM1, PER2, GBGT1,
GPR22, MRRF, SPTBN2, COX7B, DSTN, DDX56, RUNDC3A, UROS, SH2D5, EIF2A, CAMK1D, COQ9, NMD3, TIAL1, HOXC4, RPL22L1, YIF1A, FBXW5, CYFIP1, GTPBP1, ABCC1, P2RX5, TXN2, ZFAND5, MRTFA,
FASN, RANBP6, SSR1, PFKM, CLEC14A, DCUN1D5, EPHA5, MCRIP2, ADGRB1, CDK5RAP1, INA, SNAP91, DOP1A, UBXN10, INTS10, PELO, PABIR1, MNX1, CDC42EP3, ATP6AP2, CYBA, PRRG1, RIMS2, CADPS, CCDC25,
SEC23A, RFK, GFM2, APOBEC3F, C3AR1, ATP1A4, VEGFC, CBR4, SAMM50, CAMKV, TSHZ2, PARL, NSG2, ST13, LRIG3, CACNA1H, CCNDBP1, PCYOX1L, CHORDC1, CACNA2D3, MEAK7, PLXDC2, HEATR3, MFSD8, KCNT1,
SHANK2, CS, SMCO4, CACNG2, BCAR3, ATP6V1F, PCOLCE2, ATG4B, PRDX3, SPATC1L, SENP2, TPRG1, C19orf12, NRG1, DECR1, ARSG, SLC16A5, RRP7A, DLST, ZNF217, ASS1, CALHM2, ZNF677, VDAC2, OAT,
SOAT1, POLR3D, PGAP4, N4BP3, TTLL12, ST8SIA4, MARCHF4, GPAM, AMPD2, BCS1L, DMXL2, ACSL4, TLE4, PSMB5, PRNP, NPDC1, NDUFV1, SH3RF1, PPP1R14A, SLC39A11, PEBP1, GLYR1, SAMHD1, CPLX1, MRPS11,
SLC35F6, MCCC2, NAAA, BTBD17, B2M, PRICKLE1, STX16, NPM1, GDAP1L1, HEBP2, DISP2, CCDC136, PRCP, CRY2, GRIA4, ATF7IP2, GABRB3, CX3CL1, ZNF544, EEF1B2, HOMER2, PIP4P2, SNX1, PLD6, SLC16A6,
LRRN2, PXDN, ZHX1, PRDX2, ARHGEF6, CRYGD, EBF3, SNRPA1, IPO4, KLK1, PHKA2, SCAMP1, ASPH, ARL6IP5, C2CD2L, HMGN5, DLAT, TMX1, SPNS1, ATP6AP1, FAM216A, NOL4L, PPA1, SLC38A1, TRIM9,
HDAC4, PDIA5, TP53RK, PAX5, ANKRD46, PPARGC1B, ACO2, CRPPA, PRKCE, RBM18, VARS1, SLC4A1AP, B4GAT1, UCP2, PRCD, TUB, ZFAND1, PREX1, BHLHE40, TYW1B, EIF3E, ALG3, ANGEL1, BSG, SLC25A3,
GOLM1, ALDH18A1, PIK3R2, BCAT1, ADARB1, ASIC4, SUPV3L1, GRIP2

Down-regulated or lower (1331):
ABCB4, ABHD15, ABI2, ACAA2, ACACB, ACCS, ACO1, ACP2, ACTR2, ACYP1, ADAM19, ADAMTS20, ADAMTS9, ADCY1, ADD1, ADD3, ADGRL2, ADNP2, ADPRS, AGAP2, AGO3, AGO4, AGRN, AIF1L, AIG1,
AJUBA, AK4, AK7, AKAP17A, AKAP7, ALDH1A3, ALDH3A2, ALPK1, ALX1, AMH, AMOT, AMOTL2, AMT, AMZ2, ANGPTL1, ANKEF1, ANKLE1, ANKRD18B, ANKRD40, ANKRD45, ANP32E, ANTXR1, ANXA4, ANXA5, AP1G2,
AP1S2, AP2S1, AP5B1, APH1A, APH1B, APPL1, APPL2, ARFIP2, ARHGAP1, ARHGAP19, ARHGAP29, ARHGAP32, ARHGAP35, ARHGAP42, ARHGAP6, ARHGEF1, ARHGEF2, ARHGEF25, ARHGEF4, ARHGEF7, ARID5A, ARK2N, ARL6IP6, ARMCX2, ARNT2,
ARRB2, AS3MT, ASAP2, ASAP3, ASXL3, ATAD5, ATAT1, ATG10, ATG13, ATL3, ATP11B, ATP1B2, ATP2A3, ATP8B3, ATP9A, ATRX, AXIN2, B3GLCT, B3GNT5, B4GALNT3, B4GALNT4, B4GALT1, BACC1, BAD, BAIAP2L1,
BARD1, BAX, BCL10, BCL2L12, BCORL1, BEND7, BET1, BET1L, BIN1, BIRC5, BMAL1, BMAL2, BOLA2-SMG1P6, BTBD3, BUB3, C17orf100, C1GALT1, C1orf115, C1orf122, C1orf198, C1orf52, C1orf53, C1QTNF1, C1QTNF5, C21orf58,
C2CD4C, C2orf68, C2orf72, C2orf81, C3orf18, C5, C6orf118, CABCOCO1, CABYR, CACNA1C, CACNA1D, CACNA1G, CACNB3, CACNG7, CACNG8, CADM4, CADPS2, CALB1, CALM3, CAMTA1, CANT1, CAP1, CARD8, CARHSP1, CASP6,
CASP9, CASTOR1, CAVIN1, CBFA2T2, CBFA2T3, CBLN2, CBLN4, CBX1, CBX2, CCDC152, CCDC181, CCDC191, CCDC34, CCDC40, CCDC9, CCDC90B, CCHCR1, CCL2, CCM2, CCNA1, CD59, CD83, CD99, CDC42BPG, CDCA3,
CDCA7L, CDK1, CDK14, CDK2, CDK5R1, CDKL4, CDKN2C, CDKN2D, CDO1, CDPF1, CDR2L, CELSR1, CENPH, CENPU, CEP112, CEP250, CEP70, CFAP44, CFAP91, CHAD, CHDH, CHL1, CHMP5, CHMP6, CHRNB1,
CIAO1, CIB2, CKAP5, CKLF, CLASRP, CLCN4, CLDN15, CLDN23, CLIP2, CLSTN1, CLYBL, CMBL, CNIH2, CNKSR3, CNN2, CNNM3, CNOT10, CNRIP1, CNTN6, CNTROB, COA1, COL16A1, COL3A1, COL4A1, COL4A2,
COL6A2, COMMD3-BMI1, COMMD5, COPG2, CORIN, CORO6, COX8A, CPE, CPED1, CPNE2, CPSF1, CPSF4, CPSF7, CPT1C, CPXM1, CRACDL, CRAT, CREB3L4, CREM, CRHR1, CRISPLD1, CRK, CRLF3, CROCC, CRTAP,
CRYM, CSAG1, CSAG3, CSRP1, CSRP2, CSTPP1, CTDNEP1, CTNNA1, CTNNBIP1, CTNS, CTR9, CWC22, CXADR, CXCL10, CXCR4, CXXC1, CYB5R5, CYBC1, CYFIP2, CYP4V2, DAG1, DAXX, DCAKD, DCHS1, DCK,
DCP1A, DCTN1, DDB2, DEK, DENND10, DENND2A, DENND2B, DENND5A, DENND6A, DERL2, DGKE, DGKQ, DGKZ, DGUOK, DHDH, DHFR, DHPS, DHRS13, DHX32, DIAPH2, DIAPH3, DIO3, DIPK1A, DKK1, DKK2,
DMRTA2, DNAAF3, DNAJC10, DNAJC15, DNAJC9, DNALI1, DOCK1, DOCK10, DOCK6, DOCK9, DOK1, DOP1B, DPY19L4, DPYSL4, DRC8, DRG2, DRGX, DRP2, DSEL, DTNA, DUSP16, DUSP22, DUT, DVL2, DYM,
DYNC1I2, DYNC2I2, DYNLT2B, EBF4, ECEL1, ECHDC3, ECI2, EDA2R, EDNRB, EFHD1, EFNA2, EFNA3, EFNA4, EFNB3, EFS, EHBP1L1, EIF3C, EIF3F, EIF3I, EIF4EBP2, ELAPOR2, ELAVL4, ELOVL2, ELP5, EMB,
EME1, EMP2, ENDOV, ENHO, EPHA2, EPHB4, EPN2, EPS8, EPS8L1, ERBB2, ERCC3, ERFE, ERI3, ERICH2, ERLEC1, ERLN, ETNK2, EVC, EXOC6B, EZH2, F11R, F2R, F8A2, F8A3, FAM110B,
FAM149A, FAM149B1, FAM161A, FAM168B, FAM20B, FAM221A, FANCA, FANCD2, FANCE, FANCG, FANCL, FAT1, FBF1, FBLN1, FBLN7, FBN1, FBXL7, FBXO11, FBXO27, FBXO5, FCHSD1, FDXR, FEN1, FGFRL1, FIG4,
FILIP1L, FKBP9, FKRP, FLOT2, FMNL2, FMNL3, FN1, FN3KRP, FNBP1L, FNDC4, FOXA3, FOXI3, FOXN4, FOXO3, FOXR2, FREM2, FRMD4A, FRMD6, FRMD8, FRRS1L, FTH1, FTSJ3, FUBP1, FUCA1, FUZ,
GABARAP, GAL3ST3, GAL3ST4, GALE, GALNT10, GALNT12, GALNT15, GALNT18, GANAB, GAREM1, GAS2L1, GATAD1, GBP4, GBX2, GCC1, GCC2, GCNT2, GDF15, GDNF, GIT1, GJA1, GKAP1, GLDC, GLMN, GLRB,
GLTP, GM2A, GMCL1, GMNN, GNB5, GNE, GNG12, GNG4, GNG8, GNL1, GOLGA7B, GORAB, GPBP1L1, GPC4, GPR137, GPR137B, GPR153, GPR161, GPR176, GPR37, GPR63, GPS1, GPS2, GPSM2, GPX8,
GRIA3, GRK1, GRTP1, GSAP, GSC, GSDME, GSN, GULP1, GUSB, GXYLT1, H2AX, H2AZ2, H6PD, HAND2, HAT1, HAUS1, HDAC6, HERC5, HERC6, HES6, HINT2, HIP1, HIPK2, HIRIP3, HIVEP2,
HMBS, HMG20B, HMGB2, HMGB3, HMGN2, HNRNPA0, HNRNPA3, HNRNPR, HOMER1, HOMER3, HOXD10, HOXD11, HOXD13, HOXD8, HP1BP3, HPCAL4, HPGD, HPS1, HSDL1, HSPA12A, HSPB1, HUNK, HYI, IFT22, IFT25,
IFT74, IGF2BP2, IGFBP6, IGSF8, IGSF9, IL20RA, ILK, ILRUN, INAVA, INCENP, ING3, INO80E, INPP5F, INPP5K, INSC, INTS1, IQGAP3, IRAG1, IRF2BP1, IRX3, ISL1, ISOC1, ISYNA1, ITGA2, ITGA4,
ITGB3BP, ITPRIP, JAG1, JAK1, KANK2, KANSL1, KANSL3, KATNAL2, KBTBD2, KCNAB3, KCNH7, KCNJ9, KCNK1, KCNQ1, KCTD1, KCTD11, KCTD15, KCTD2, KCTD7, KDM5B, KIAA0319L, KIAA1549L, KIF11, KIF13A, KIF15,
KIF18A, KIF20A, KIF2C, KIFC1, KIFC2, KIRREL1, KISS1R, KLHDC3, KLHL2, KLHL25, KLHL27, KLHL5, KNOP1, KRABD2, KRCC1, L3MBTL4, LAGE3, LAMA1, LAMTOR2, LARP6, LAYN, LDHA, LEF1, LEPROT, LGALS8,
LHFPL6, LHX8, LIMD2, LIMS1, LIN52, LITAF, LLGL1, LLGL2, LMCD1, LMNB1, LMO1, LMO3, LMO7, LNPK, LNX1, LOX, LOXL2, LPIN2, LRIF1, LRIG1, LRRC3, LRRC37A3, LRRC42, LRRC47, LRRCC1,
LRRK1, LRRN1, LRWD1, LTBP1, LYNX1, LYNX1-SLURP2, LYPD6, LYPLA2, LZIC, LZTS3, MAD2L2, MAF1, MAFK, MAGEA10, MAGEA12, MAGEA2, MAGEA2B, MAGEA3, MAGEA6, MAGI1, MAP1LC3A, MAP2K6, MAP3K11, MAP3K21, MAP3K6,
MAP3K9, MAP4K2, MAP4K4, MAP7D2, MAPK7, MARCKSL1, MARK1, MATN3, MBD1, MBOAT1, MCM6, MCM7, MCUB, MCUR1, MDFI, MDK, MEA1, MEF2C, MEIS2, MELK, MELTF, MEN1, MERTK, MEX3C, MFAP2,
MFAP3L, MFAP4, MFHAS1, MGAT4A, MGP, MICALL2, MICOS10-NBL1, MIEF2, MIER1, MIMS2, MMP1, MMP12, MNS1, MOB1A, MOB2, MOCOS, MOSPD3, MPDU1, MPG, MPP3, MPRIP, MRAS, MRC2, MRM2, MRPL49,
MRPS26, MSH5, MSH6, MSRB3, MTA2, MTARC1, MTARC2, MTX2, MUTYH, MVP, MXD3, MXRA8, MYBL1, MYC, MYH10, MYL12B, MYLK, MYO10, MYO16, MYO18A, MYO1E, MYO5C, MYO6, MYORG, MZF1,
NAGK, NASP, NAXE, NBPF1, NBPF12, NBPF3, NCAN, NCAPD2, NCAPH, NCAPH2, NCBP3, NCK2, NDE1, NDRG1, NEDD1, NEK2, NEO1, NES, NEURL1B, NEUROD1, NF1, NFE2L3, NFIB, NFIL3, NFKB2,
NID1, NIPAL4, NISCH, NLGN1, NLGN2, NME7, NMRAL1, NNAT, NOTCH1, NOTCH2, NOTCH3, NOTCH4, NOX4, NPC2, NPFFR2, NPHP3, NPPC, NPTX2, NPW, NR1H2, NR2F1, NR3C1, NRF1, NRK, NRM,
NSD2, NSUN5, NSUN7, NTM, NUCB1, NUCKS1, NUDCD3, NUDT1, NUF2, NUP160, NUP62CL, NXN, NXT2, NYAP1, OCLN, ODF2L, OLFML3, OPHN1, OPN3, ORAI2, OTX1, OVCA2, OXSR1, PAAF1, PABIR2,
PACSIN3, PAFAH1B1, PALM, PAPSS2, PARD3B, PARP8, PATJ, PCDHA4, PCDHB3, PCDHGA7, PCNX3, PDAP1, PDE10A, PDE3A, PDE4B, PDE5A, PDE7B, PDK4, PDLIM1, PDLIM3, PDS5B, PEA15, PELP1, PER3, PEX14,
PFKFB2, PFKL, PFN1, PGGHG, PGM1, PGPEP1, PHACTR2, PHACTR4, PHC2, PHF10, PHF13, PHF23, PHLDA3, PHLDB2, PHLPP1, PHRF1, PIANP, PIAS3, PIDD1, PIGM, PIGN, PIGO, PIGU, PIH1D1, PIK3C3,
PIWIL1, PKIG, PKP2, PLAGL1, PLAUR, PLCB3, PLCH1, PLCL2, PLCXD1, PLD2, PLEKHA6, PLEKHA8, PLEKHG4, PLEKHG4B, PLGRKT, PLIN2, PLPP2, PLPPR3, PM20D1, PMEPA1, PMS2, PNPLA2, PNPLA4, PNPLA8, PNRC2,
PODXL, POGK, POGLUT3, POGZ, POLD1, POLDIP2, POLE, POLI, POLR1A, POLR1B, POLR2D, POLR2G, POM121C, POMGNT1, PON2, POU3F2, POU3F3, PPARA, PPIC, PPIE, PPIH, PPP1R13L, PPP1R16A, PPP1R21, PPP2R3A,
PPP2R3B, PPP4R1, PRAME, PRDM6, PRKAA2, PRKAR1B, PRKCD, PRKCQ, PRKD2, PRKRA, PRPF19, PRPF38A, PRPF40B, PRPS2, PRPSAP1, PRUNE1, PRXL2B, PSIP1, PTGIS, PTGS2, PTP4A2, PTPMT1, PTPN12, PTPN14, PTPN21,
PTPRA, PTPRE, PTPRG, PTTG1, PTX3, PWWP3A, PXDC1, PXDN, PXMP2, PYGO2, RAB15, RAB32, RAB3B, RAB3GAP1, RAB3IP, RAB6B, RAB6C, RABGEF1, RAD21, RALGPS2, RAP1GAP, RAP2B, RARG, RARS2, RASA2,
RASA4, RASA4B, RASAL2, RASSF7, RASSF8, RAX, RBBP4, RBCK1, RBM15B, RBM24, RBM6, RBM8A, RCAN3, RECQL4, RELA, REPS1, RER1, REST, RFTN1, RGL3, RGPD1, RGPD2, RGPD6, RGS12, RHNO1,
RIC8A, RIMKLB, RIPK1, RLF, RLN1, RNASEH2A, RNASEH2B, RNF122, RNF138, RNF141, RNF157, RNF19B, RORB, RPL17-C18orf32, RPL9, RPRM, RPS27L, RPS6KA1, RPSA2, RTBDN, RTN1, RUFY1, RUSC1, RWDD3, S100A10,
S100PBP, SAE1, SALL4, SAMD14, SANBR, SAXO6, SCO1, SCYL1, SDC1, SDC3, SELENOK, SELENON, SEMA3C, SEMA4F, SEMA6C, SEPTIN10, SEPTIN7, SERINC2, SERPING1, SESTD1, SFPQ, SFT2D2, SH3BGRL3, SH3BP4, SH3D19,
SH3PXD2B, SH3RF3, SHARPIN, SHC2, SHISA4, SHTN1, SIGIRR, SIN3A, SIPA1, SIPA1L2, SIRPA, SIRT3, SIX6, SLC12A4, SLC16A2, SLC1A1, SLC1A4, SLC22A15, SLC22A17, SLC25A24, SLC25A29, SLC25A40, SLC27A6, SLC2A13, SLC2A4RG,
SLC35B4, SLC38A10, SLC38A3, SLC39A4, SLC44A1, SLC44A2, SLC46A1, SLC4A11, SLC8A2, SLC8B1, SLX1A, SMAD2, SMAD4, SMARCA1, SMARCA2, SMARCC2, SMARCD3, SMC1A, SMG6, SMOX, SMTNL1, SMUG1, SMURF1, SMURF2, SMYD2,
SMYD5, SNAPC2, SNAPIN, SNCA, SNIP1, SNRNP200, SNTA1, SNX10, SNX33, SNX7, SOAT1, SORBS3, SORCS1, SOWAHC, SOX11, SOX13, SP3, SP5, SPA17, SPAG6, SPATA6, SPCS1, SPECC1, SRC, SRGAP2,
SRPX, SRR, SRSF4, SS18, SSR2, SSRP1, ST3GAL1, ST6GAL2, STAMBP, STBD1, STEAP2, STK26, STK39, STMN1, STON1, STOX1, STPG1, STRN4, STX3, STX5, STX8, SULT1C4, SUPT4H1, SYDE1, SYK,
SYNE3, SYT4, TACC3, TADA3, TAF12, TAF6, TANC1, TASOR, TAX1BP1, TBC1D1, TBC1D16, TBCD, TCEAL5, TCF7, TCF7L2, TCP11L1, TDRD7, TEAD2, TECPR1, TEDC2, TELO2, TERT, TES, TESK1, TGFBR1,
TGIF2LX, TGOLN2, THEMIS2, THRAP3, THSD4, TIA1, TIMELESS, TIMP2, TIPE1, TJP1, TLCD4, TLN1, TLX3, TMEM102, TMEM117, TMEM127, TMEM140, TMEM179, TMEM179B, TMEM200B, TMEM200C, TMEM223, TMEM229A, TMEM255B, TMEM26,
TMEM50A, TMEM53, TMEM63A, TMEM98, TMPO, TMPRSS4, TMSB15B, TMSB4X, TNFAIP1, TNFAIP8, TNFRSF10B, TNFRSF11A, TNFSF12, TNNC1, TNNT1, TNS2, TNS3, TOLLIP, TOM1L1, TONSL, TOP3A, TOPORS, TP53BP2, TP53I13, TP73,
TPBG, TPGS1, TPGS2, TPMT, TRAF4, TRAIP, TRIM28, TRIM68, TRIP10, TRMT10B, TRMT112, TRMT2B, TRPC3, TRPS1, TSEN34, TSG101, TSHZ1, TSLP, TSPAN11, TSPAN12, TSPAN14, TSPAN5, TSR1, TSTD1, TTC31,
TTC39B, TUT4, TWIST1, TWSG1, TXLNA, TXNDC12, TYMS, UACA, UBE2D4, UBE2E2, UBE2E3, UBE2L6, UBE2R2, UBE3B, UBL7, UBQLN4, UGDH, UGGT1, UGT8, ULK2, UNC119, UNC13D, USP1, USP22, USP25,
USP33, USP44, USP46, USP47, VANGL1, VANGL2, VAT1L, VEGFB, VEZF1, VMA12, VMA22, VPS16, VPS37C, VPS37D, VPS45, VSNL1, WASF2, WASHC1, WDR82, WDTC1, WLS, WNT5A, WRAP73, WSB1, WWC3,
WWP2, XAGE1A, XKR5, XPC, YAP1, YBX2, YES1, YIPF1, YKT6, YWHAE, ZBED1, ZBED5, ZBTB17, ZBTB41, ZBTB5, ZBTB8B, ZC3H6, ZCCHC24, ZDHHC13, ZDHHC15, ZDHHC23, ZIC1, ZIC4, ZKSCAN5, ZMAT3,
ZMYM4, ZNF117, ZNF185, ZNF214, ZNF22, ZNF227, ZNF251, ZNF260, ZNF28, ZNF322, ZNF334, ZNF362, ZNF365, ZNF367, ZNF415, ZNF423, ZNF45, ZNF473, ZNF488, ZNF521, ZNF524, ZNF595, ZNF687, ZNF747, ZNF761,
ZNF83, ZNF835, ZNF853, ZNF865, ZSWIM5, ZWINT

Set: GSE216273,GSE216292 14 V 3 PALBOCICLIB HUMAN
Study: GSE216273, GSE216292
